# STPG4

Organism: Homo sapiens
Source: CM4AI KOLF21J CRISPRi Gene Perturbation Atlas, Harmonizome

Up-regulated genes (204):
STEEP1 ASB14 TAS2R9 PRR15L VMO1 HORMAD2 ZNF705D SPMAP2L TMPRSS13 COL23A1 RIT1 LRRC72 PMCH UGT3A2 IGF1 ITK KLHL6 TRPM5 POU2F1 ALDH8A1 CLEC14A TCTN2 RGPD3 CYP4B1 F11
H2BW2 COL22A1 SMYD1 PLA2G4E SMIM36 FKBP1C NPHS2 ATAD3C ATOH1 BHLHA9 EPCIP OTP OTOA RNF40 BMP2 CBY2 MBTPS1 CLUL1 PHF13 NANOGNB IL40 MROH2A IHO1 MFAP4 POU2AF1
H4C14 ZKSCAN7 ITGB2 OR9H1 TMEM45B KIF13B SCAF1 MYH6 MYOM2 CD6 GPR143 LAMB3 TMEM175 CD80 NUTM2E ECHDC2 ZPBP CHTOP HS3ST6 SLC38A11 CMPK2 LY6G5C DEF6 CCDC174 TP73
GDI2 PAEP PCDHGC5 DLX6 RAB44 PCDHA7 MYO1G CNN2 SPINK6 SLFN12L HS3ST4 RLBP1 FGF12 ALLC TESC STRC ZIM3 SVOP ETV7 TUBB1 C6orf118 APOBEC1 UPB1 PC ISL2
ZNF789 OLIG2 TACR2 SLC5A8 ATP13A4 ABCC11 ERMN CLCNKA SPMIP11 AQP4 SLC30A2 MYH7B SHISA3 FOXC1 TMC8 PTGIS DZANK1 SERTM2 LNPEP RFPL2 PNOC MCOLN1 ZCCHC8 LYVE1 CDH6
DEFB124 ACKR2 KYAT3 SLC37A2 TEX26 SCGN SPANXC TSHZ1 SYT15B HBE1 ST8SIA4 GJA9 GPR33 SIX3 FGR COPZ2 OMG EXOC2 PRG2 DLL4 RIIAD1 DBX2 HLA-G FBXO10 ANKRD30A
NUDT18 TNFSF10 OTUD6A GJD2 ACSM5 CST11 FOXG1 SPATA31C2 TMEM86B SLC9A3 ARL5C LOC124903317 CRX SPINK9 MRLN HS6ST1 BHMT2 SMIM34 STRAP SYNGR4 KLF1 GJB3 PEBP4 HTR1B GZMM
NWD1 HSPA9 NLRC3 AMPD1 CBX8 DNAJB13 LILRA1 S100A1 ISLR2 PRG3 DIS3 TRPC5OS RPL26 TAS2R1 P2RX6 ARHGAP22 PPCDC ELOVL4 SPIN2B CYP2U1 EFCAB3 SPATA22 DLX5 APOL3 CATSPERT
EIF3CL AOPEP GJC3 C11orf91
